Set: CPC003 HCC515 6H-hoechst  33342 (cell permeable) (bisbenzimide)-10.0
Species: Homo sapiens
Database: Enrichr library LINCS L1000 Chem Pert
Set type: genes differentially expressed after treatment with a drug or compound
Resource: https://clue.io/

Up-regulated or higher (68):
- DDAH1 (dimethylarginine dimethylaminohydrolase 1)
- NRP1 (neuropilin 1)
- CNOT3 (CCR4-NOT transcription complex subunit 3)
- PNLIPRP2 (pancreatic lipase related protein 2 (gene/pseudogene))
- PTGDR (prostaglandin D2 receptor)
- NPTN (neuroplastin)
- JUN (Jun proto-oncogene, AP-1 transcription factor subunit)
- CREB3L1 (cAMP responsive element binding protein 3 like 1)
- RARB (retinoic acid receptor beta)
- NRG1 (neuregulin 1)
- CD320 (CD320 molecule)
- APOE (apolipoprotein E)
- PMP22 (peripheral myelin protein 22)
- MTCL2 (microtubule crosslinking factor 2)
- KLK8 (kallikrein related peptidase 8)
- GTF2E2 (general transcription factor IIE subunit 2)
- HYMAI (hydatidiform mole associated and imprinted)
- NR3C1 (nuclear receptor subfamily 3 group C member 1)
- ELP4 (elongator acetyltransferase complex subunit 4)
- KIF18B (kinesin family member 18B)
- NPR2 (natriuretic peptide receptor 2)
- ASAP3 (ArfGAP with SH3 domain, ankyrin repeat and PH domain 3)
- PRCP (prolylcarboxypeptidase)
- SUV39H1 (SUV39H1 histone lysine methyltransferase)
- FRS2 (fibroblast growth factor receptor substrate 2)
- NR0B2 (nuclear receptor subfamily 0 group B member 2)
- CASP1 (caspase 1)
- IGHM (immunoglobulin heavy constant mu)
- TGM2 (transglutaminase 2)
- UBE2C (ubiquitin conjugating enzyme E2 C)
- ITM2B (integral membrane protein 2B)
- CPNE6 (copine 6)
- AAK1 (AP2 associated kinase 1)
- DICER1 (dicer 1, ribonuclease III)
- ITGB5 (integrin subunit beta 5)
- LST1 (leukocyte specific transcript 1)
- CNOT8 (CCR4-NOT transcription complex subunit 8)
- ALOX5AP (arachidonate 5-lipoxygenase activating protein)
- ABCE1 (ATP binding cassette subfamily E member 1)
- IL21R (interleukin 21 receptor)
- C11orf71 (chromosome 11 open reading frame 71)
- CCDC91 (coiled-coil domain containing 91)
- AKAP9 (A-kinase anchoring protein 9)
- LOC100287387 (uncharacterized LOC100287387)
- NPBWR2 (neuropeptides B and W receptor 2)
- DNAJC6 (DnaJ heat shock protein family (Hsp40) member C6)
- KCND3 (potassium voltage-gated channel subfamily D member 3)
- ST3GAL6 (ST3 beta-galactoside alpha-2,3-sialyltransferase 6)
- LAP3 (leucine aminopeptidase 3)
- CDC14A (cell division cycle 14A)
- BTNL2 (butyrophilin like 2)
- LYRM1 (LYR motif containing 1)
- BCLAF1 (BCL2 associated transcription factor 1)
- YIPF1 (Yip1 domain family member 1)
- ALPK1 (alpha kinase 1)
- ITGB3 (integrin subunit beta 3)
- CLASP2 (cytoplasmic linker associated protein 2)
- NR0B1 (nuclear receptor subfamily 0 group B member 1)
- TG (thyroglobulin)
- SOS2 (SOS Ras/Rho guanine nucleotide exchange factor 2)
- PHC1 (polyhomeotic homolog 1)
- CCDC59 (coiled-coil domain containing 59)
- HNRNPA3 (heterogeneous nuclear ribonucleoprotein A3)
- BIRC3 (baculoviral IAP repeat containing 3)
- LOC100507009
- SDHAF3 (succinate dehydrogenase complex assembly factor 3)
- TBC1D1 (TBC1 domain family member 1)
- EPS8 (EGFR pathway substrate 8, signaling adaptor)

Down-regulated or lower (72):
CD300A, DENR, PHKB, EHD1, BAIAP3, CCT8L2, CAPNS1, IARS2, CYB5R1, MAP2K5, PPP6C, ANGPTL2, FOXF1, B4GALT3, FDFT1, ARMH3, SKIC2, CLN5, IL17RC, FMO5, FCER2, GNAT1, CERS4, CGREF1, FTSJ1,
ATG12, CASKIN2, ATP6V1E1, METRN, CCZ1, CA14, LGI1, CRHR1, CHD7, HTR3A, CALU, TCERG1, CAPRIN1, AP3S2, EVL, AK2, PRAF2, GCAT, EIF1AX, NOLC1, NSUN7, CSF3R, DAXX, AQP1, CD6,
FFAR2, H2BC5, BAHCC1, SPAG7, CBR3, CYLD, WASHC4, CSNK1A1, HLA-DOA, NELFB, CHM, AGK, EMC7, RAC2, ADH5, KAT6A, ERAP1, TMEM230, ACO2, CCNK, ATXN10, GFPT1
